BRD-K11404512
Homo sapiens, Harmonizome dataset LINCS L1000 CMAP Chemical Perturbation Consensus Signatures

Set type: small molecule perturbation
Association: gene-small molecule associations by differential expression of gene following small molecule perturbation
Measurement: gene expression by L1000 assay

Increased expression (241):
PLSCR1, FOXK2, SLC1A6, ELOVL5, FEZ1, CDC42SE1, INPP5A, MAPK9, PSMB1, PFDN2, ZNHIT6, PSME4, FDFT1, ANXA7, FGG, CYP2A13, LBR, DLAT, DUS1L, SCD, LTBP1, EPCAM, SLC29A2, GCLM, VPS54,
FAT1, KLHDC2, BBOF1, EPOR, NIT1, NME7, NUP133, HMBS, RNF31, MAGEA3, ALCAM, TAL1, CNKSR1, PRELID3B, GYPB, CHI3L2, VIPR1, SNRPA1, STARD7, STK26, L2HGDH, POGK, SQLE, CTDSP2, ETF1,
TPM1, MUC1, CBX6, UROD, FADS1, E2F6, MYD88, SDHB, TMEM47, TRMT11, DEDD, GJA1, AFTPH, CTSZ, DNAAF2, KIF3A, RPS2, MAP4K5, SETD1A, TFRC, SNX13, ZNF133, PELO, EPS8L2, IDS,
DPH2, STAM, NDUFS2, SP100, CCDC6, DDX1, ALAS1, TRMT61B, GABRA6, FLAD1, CD82, LRP6, DRAP1, SOX12, SSR2, THOC2, METTL25B, GPR161, ACADM, NAA50, PPIF, CA8, ESRRA, UTP14A, RGS13,
LRRC14, DUSP12, DPP3, CISD1, PKD1, RNF14, SAP30, LPCAT3, UNC93B1, UPK1B, MICAL2, TFAM, ISG20L2, MARCO, DNAJC9, ARL2BP, YIF1B, NCOA3, NSMCE4A, PPP1CB, NFE2, YES1, RAB25, CIAO1, DYRK2,
HSPA14, LRP5, PDCD10, RAB23, PFN2, ZZZ3, TSPYL5, B4GALT3, VPS26A, PCDHGA10, ZNF426, L3MBTL1, COPZ1, SF3B5, MAP3K6, DSG2, VEGFB, TMEM231, IBTK, GMCL1, ZNF7, GSTO1, RFX3, ZNF273, VSIG4,
TMEM135, MECR, RPAP2, HSD17B10, PTPN11, NSUN5P1, MRPL12, PTPRF, PCYOX1, TBX4, INHBA, SSX2IP, INSIG1, RAPSN, CYB5B, SAV1, TUBG1, ICAM4, TAB2, CDC123, TRIP11, IKBKB, GSTM4, CLK2, LRRC36,
BCL6, NDUFA6, IL33, CFAP45, ZNF354A, SIRT7, SRCAP, PDE1B, SLC26A10P, CYP4B1, IFT57, KPNA3, PCMT1, UPF3A, DVL3, PRPF39, FUCA1, EIF2B3, AOC4P, TUFM, TESPA1, PRKD3, MCFD2, TNNI3, ENPP1,
MCCC1, NIPSNAP1, LRRC23, UBP1, HTRA2, PELI1, LGSN, CPNE3, TIMM23, CMAHP, MYO5A, ABI2, SEMA4F, IFT81, CCT7, ZDHHC13, UGP2, ZNF33B, PHACTR4, SCGB1A1, BSPRY, RRP1B, BBC3, CCT6A, NUBPL,
SLC39A4, METTL5, MEN1, FMO3, CCS, WRAP73, RBM12B, MAOA, PIK3R1, NDC1, SLC38A12, DDX18, MLXIP, CROCCP2, FIBP, LAMP3

Decreased expression (322):
SOCS2, NELL1, CD160, TBXT, ALDH4A1, MAGEL2, NALF1, MYO16, PPP2R2B, MOG, GAS2, IL2RG, RXRG, SLC12A3, SSTR1, SEC14L5, MSH4, MAEA, CRYBG3, EIF3F, ZNF189, SH3GL2, SLC17A6, SLC25A6, SPINK4,
MYH15, SATB1, S1PR5, RFPL1S, WRNIP1, SNAP91, PCSK2, TBCC, POU4F2, CLSTN2, CHRNA1, SLC22A8, ATP5MC2, MAG, ZFR2, TBC1D19, NACAD, ZNF205-AS1, CHST7, SNTG2, UBA52, TRPM3, G6PC3, TNN, TAC1,
SLC22A6, SEMA4D, NEFH, DNAH17, ARHGAP21, GRIN2A, KBTBD11, CRHR2, LYST, MYRIP, DLGAP2, MAFB, PCK1, CHGA, FRS3, MT4, PTGDR2, NVL, POLG2, DCUN1D4, MSC, TSPAN8, CADPS, KMT2D, KLRK1,
LIPC, SYN3, CD247, PDIA2, GZMM, SLC12A1, CHERP, SV2B, PLAUR, AGL, ADPGK, CRYBG1, SCAND1, SLC75A1, PTH1R, CNPY3, DDX25, CDH16, TXK, TMPRSS11E, CXCR2, FOLH1B, MCF2, NECTIN3, ATOH1,
DUOX2, PLD3, RGS11, BCAS1, ABCA8, TMEM33, ADH6, NANOG, TUBB4A, TEX14, FXYD7, GKN1, EIF3H, CYP19A1, ATP5ME, TNFRSF11A, SELE, CSH1, MPPED2, CYP2C18, GNRHR, ACD, TBX21, CCL24, BEAN1,
ERC2, DENND5A, ZMAT4, PGAP4, NAP1L1, MYH8, SCAPER, CCL22, FA2H, SLC35A5, COPS7A, LAMC3, AIRE, SLC30A3, ARHGDIG, ABLIM3, PIK3CD, KLRG1, DEGS1, TRHDE, PRR15L, MCF2L2, RPL14, PSMC5, AMPD1,
OR12D3, BFSP2, CBLIF, HCK, L1TD1, TREH, ADD3, SCN3B, OPRD1, CITED1, PFN1, PEX2, RHCG, ANK2, SSTR3, FSD1, PPEF1, DDT, B3GALT4, CREBL2, ADAM23, NEUROD2, STAB2, TLX3, TNFSF4,
FGR, PRR34, CPEB1, TMEM11, PRPH2, SNHG32, NDN, GNLY, SCN8A, DZIP3, RNF125, CYP4A11, GLYAT, SLC5A12, CSHL1, PTBP2, NSG1, RASSF1, PIGG, CCNJL, SLCO5A1, GRM2, KLRF1, EPHX3, FOXN1,
HEATR1, NAT8B, ST8SIA3, DPYSL4, ITM2A, PDZRN4, YIPF3, MOBP, HSD17B8, CLTCL1, MTARC1, AGPAT4, RPL12, ARHGEF38, BPHL, UQCRB, MYDGF, GPD1, ZCCHC4, MORF4L1, FCN1, APOM, ACP3, G6PC1, HOXD1,
PLEKHO2, GOSR2, B3GAT1, GRM7, CARMIL1, ANXA10, CABP5, CAPN9, POU5F1B, UGT2B17, CYP7B1, KLRD1, KRTAP4-7, AKAP6, TCF25, TRAF3IP3, ADAMTS12, TTTY15, SLC22A2, NTNG1, GRM3, ITGA9, LRRC19, ATP11A, RABIF,
EIF3K, SIGIRR, RNF17, HRH4, ESRRB, RANBP17, C2CD5, HSPA2, CDH2, SPAM1, CTSW, CPNE6, AP1G1, U2AF2, CFP, CRYBA4, PIPOX, DNMT3L, HS3ST3B1, FES, UTF1, BBOX1, ZNF770, THSD4, MOB3B,
GLDC, FAM131B, QRICH1, EEF1B2, SRD5A3, CAPN3, PCDH8, DLK1, SERPINA4, CCNA1, NDUFA2, ARHGEF9, PLP1, TARP, KCNJ1, TRPC5, RBM34, KAT7, TIE1, SLC13A1, POLR3B, MAB21L4, TBC1D30, NME8, NYX,
ASPHD1, POU5F1P3, PCGF3, AKR7A3, AMOT, KL, POU4F3, RPS9, DPPA4, FGF4, CDO1, RGS20, GAK, AAR2, NACA4P, NOP53, LGALS9, ENOSF1, PRDM14, PBX3, CLEC11A, OCM2
